Organism: Homo sapiens
Source: Harmonizome dataset GEO Signatures of Differentially Expressed Genes for Viral Infections
Set type: virus perturbation
Association: gene-virus associations by differential expression of gene following viral infection
Measurement: gene expression by microarray

Increased expression (300):
PHTF2, XKR4, TFAP2D, LINC02897, UBAP2, KRABD3, TMCC1, INPP5J, TMEM154, FAM181A, CFAP300, PPP2R1A, ZNF660, MAPK10, SLC25A25, TCL1A, RAB3D, BACE1, SPEF1, IFNA16, SLC12A3, ZC3H12C, MRPL45, PRR11, OR2H1,
IL38, ABCA5, ZNF432, TIAM2, CFAP68, PPP2R5E, PHF20, KBTBD6, TRIM25, NR4A1, DLL3, DCAF17, ARRB2, LRIT1, EIPR1, HIC2, ITPRIPL2, SNX19, MED31, WAC, KRT78, RHOD, SERINC4, HOXA11, SLC19A1,
FAM78B, VIP, PPIB, IFT56, PNMT, ERO1B, DHX57, DENND1B, IFIT2, ANKRD40, CALHM2, ALOX15B, C9orf40, TTC22, FLRT3, SIRAL2, PILRA, NOTO, USP31, MRPL58, VCF1, STARD5, MTX2, BMP6, PRMT2,
SYBU, CRELD2, STARD4, AQP9, HARBI1, PER3, RENBP, THY1, IL17B, H1-5, YY1, TLR2, JPH4, MRGPRG, PTX3, SCAF4, NRG1, USP30, MYO5B, SELENOI, GABRB2, SNCAIP-AS3, PPP2R2A, OR2M4, ALDH3B2,
PTPN11, GIMAP2, ACRV1, AGFG2, USP18, LTB, ZFX, RCBTB1, HOXC4, FCHSD2, PRSS21, EPC2, SCAF8, CHM, PANK3, NRIP1, ST8SIA6, F2R, REEP5, BCL7C, CNOT6, TCIM, STK11IP, FAM241A, RPA2,
MORC2-AS1, EIF2D, CALCRL, SLC5A7, PSMA8, H2AC14, LOC643623, MAPK15, PABPN1L, RHOT1, DLGAP1, B3GALNT2, OGDHL, NEXN, PMS2P4, BLK, ABHD14B, IQGAP2, RIPOR3, LGI4, CLDN3, MPZL3, RGS7, DYNC1LI1, GNL3,
ART3, PLA2G4D, NDN, OTOP2, GDAP1, LRBA, LOC100130560, OR5K3, OXSM, TMEM196, AP3D1, PLD6, JHY, PKDREJ, ADM2, H4C11, PMPCA, UBR3, ROMO1, GTF2E2, C15orf40, OR11L1, PCSK2, STAG1, ZSCAN21,
C14orf93, ZNF223, ZNF697, ZNF577, MFSD8, CORO1B, NCOA2, TMEM60, IL19, ZNF792, TMEM141, SAXO2, AXL, MGA, RPL37P3, KLC4, TRIM16L, C2orf81, PROM2, TRIM8, PCDHGA8, HES3, RAVER2, CPA3, ARPP21,
INHBA, H2BC4, CORO1A, EFCAB11, UCHL1, PIEZO2, IL15RA, SNX2, DCTPP1, ZNF521, STX11, MGLL, ZBTB7B, SMYD2, SERPINB4, C19orf47, MATN1-AS1, GSTM2P1, MMP8, HOXA7, ANKLE1, MAP3K10, NOX4, TOMM20L, HSPB9,
SLC7A3, TM4SF5, ABCA1, TCF25, KCNIP3, LOC286059, FCGBP, VRK2, DAG1, PRKCD, PTPN12, COMMD1, DNAH6, CEP126, PYCR3, SACK1D, VAX2, HOXC10, UBE2NL, TRIM66, LCORL, LPAR3, BLOC1S2, CDY2A, NTRK3,
ATP1B4, HEMGN, QPCTL, MRPS2, GPX2, TIPARP, CMC1, FGD4, LMTK3, OR8D4, CA7, PALM2AKAP2, RASSF1, NOX3, MAZ, SOHLH1, DPEP3, ZNF19, SEPHS1, NTM, PLEKHG3, IFT172, GSTM4, GJC1, PACSIN3,
SPMIP4, SCGB1A1, RBMS1, PGC, SLC35D2, PNCK, AR, SIGLEC6, C11ORF48, DCPH1, PPP1R1C, MZT2A, GEMIN4, LCN1, CORO2A, MOG, SOX3, ZNF483, SKP1, KRT31, CLCA1, SIGMAR1, TBC1D7, MAPKBP1, STAU1

Decreased expression (300):
SLC1A4, EMX1, CCDC28B, ZFAND6, PTGER3, H3-4, RADX, DOK5, RRP12, PLA1A, PMEPA1, TUBGCP4, NR1I2, CACNA1I, AHNAK2, LGALS7, CIBAR1, ZNRF2, NDUFS2, AMOTL2, LOC727944, TRIM24, MCCC2, TUG1, IKBKB,
TMEM163, SIGLEC15, FCRL3, RPTOR, LOC100287166, PURG, MDP1, ITPKC, TASP1, MGAT4B, LAT, STK32A, HYAL2, PADI3, FBL, IGSF9, OR51M1, ATF3, NXPH1, UNC5C, PARD6B, LINC03122, LPIN3, SIX3, KCNG1,
LOC100129312, STATH, SPMAP2L, GTF2I, RANBP10, CENPW, OR7G3, ABI1, WDR11, RNF207, SLC25A21, AP3B2, RFLNA, ZNF787, SLC16A5, S100B, H3-3A, MYL6B, LYPD8, CRLF3, ANG, SLC17A1, C4BPA, NDUFAF1, ALLC,
CHMP1A, PRDX4, NREP, LDAF1, SLC25A44, TIMM9, WBP2NL, BST1, ALG13, AAMP, ALKBH5, MYL4, NKRF, SCP2, ZIK1, ARHGDIG, C11orf24, ZNF251, RNF7, GNAT1, OR52L1, CD300LG, SLC2A4, HPN, GM2A,
SFR1, MGAT1, SSBP3, ABCG4, CHML, PIN4, GFUS, WBP11, COX6B2, FAM162A, RSL1D1, PRKRIP1, MMACHC, SERF1A, RPN1, HINT2, ATP6V0E1, NRM, SPINK14, ACADS, ZFAND1, AIP, AP2A1, CYP4F11, PIGA,
LOC440895, SPATA13, GSTM1, NONO, DYNC2LI1, RBM34, KIAA0319L, ZNF81, PSAPL1, IQGAP3, PRRX2, NKAIN4, SERHL2, C10orf62, GCN1, TALDO1, KRTCAP3, SCN1A, C12orf42, TMSB15B, UQCRB, MPZL2, SOX5, PABIR2, CLEC4D,
RBM14, C10orf53, MRPL36, GRIA4, ARHGEF11, ARHGEF4, MUC2, RBBP4, FOXN2, PSMC3IP, BBLN, REXO2, TTLL4, CASP8AP2, FNDC4, WNK2, OPRM1, IKBIP, SMPDL3B, GAMT, GYG2, HIVEP2, IFT88, MYORG, EFNA4,
SPRYD4, CCDC6, MOCOS, BLOC1S4, TMEM25, SPRY1, CIMAP1D, MLIP, ST3GAL4, SEC22C, ZNF436-AS1, ZBTB44, B4GALNT4, LINC00528, PARP8, EBF2, CCDST, LOC100129361, ZNF576, LRTM1, RNF215, PINX1, PARP11, LOC728637, CDK12,
SETD1B, DHX30, TMPO, SLC38A12, OR8G1, SLC25A29, PDCD2, LCMT1, HAGH, OBSCN, PIGX, TMEM248, BORCS8, EIF5, ZFP92, ALG5, PRDM9, KIAA0485, CNIH2, TOB1, SESTD1, CTDSPL, LOC100128398, RAB3GAP1, UBE2L6,
COMMD10, CERK, PDGFA, PTCRA, KRT33B, TF, POLG2, DSCR9, IPMK, C17orf67, PPIP5K1, NKX2-2, THOC7, PHLDB1, LY6G6C, PTPN2, PPP1R8, HYLS1, SAT2, GFER, MON1B, TRIM39, AP2A2, XPO4, DUSP16,
SOX2, SHC3, ZSCAN4, USB1, TUSC1, ADH1C, SUCLG1, ANAPC4, HBQ1, KCTD15, CWC15, TNNI1, SLC26A2, HEBP1, KANK2, WDR86-AS1, STAR, ZNF835, PRAF2, CHST2, GORASP1, FGF17, LIPT1, SLC34A2, CLUL1,
MINDY4, WARS2, TNMD, MRPL12, SLC66A1LP, DMP1, KLHL11, LOC100507033, TMIGD1, SIN3B, SDCCAG8, ELL2, THYN1, C8orf34, TAP1, LINC00556, LRRC46, MAK16, SFT2D3, TTC34, CTSH, AURKA, ITPRIP, SEPTIN11, EBI3

Set: icSARA deltaORF6_54Hour_23365422_GSE33267
Study: GSE33267
Link: http://www.ncbi.nlm.nih.gov/geo/query/acc.cgi?acc=GSE33267
